Organism: Homo sapiens
Source: Enrichr library FANTOM6 lncRNA KD DEGs
Set type: genes differentially expressed after knockdown, knockout, mutation or overexpression of the named gene
Resource: https://fantom.gsc.riken.jp/6/

Up-regulated or higher (157):
VAT1, RHBDD2, TMEM154, RCBTB1, RAB20, DHRS4, SLFN5, SCARB1, EVI2B, CD248, NPC1, ARSD, MAFB, RPL14P1, PTGER1, LGALSL, ZNF106, BTBD2, WDR31, GAPLINC, RNA5SP155, FABP4, PLAU, ACTG2, DHRS4-AS1,
PAG1, NUDT7, NT5C3AP1, MRPL10, CTSO, RTRAF, HTR1B, PPP1R3B, ATG4D, RPL12P12, PKD1L2, PHLDA2, GCSH, EVI2A, RPL8P5, UBLCP1, NPAS1, NFE2L3, FKBP4, MLKL, RNU6-1171P, ME2, MOB1B, UFL1, VDAC2,
MAPK6, ROBO4, CCDC112, BCAM, INO80C, RPL6P27, SMG8, MT1E, MAP3K7CL, NAGPA, NAMPT, SPATA20, FAS, SMPDL3A, MTUS1, NUDT14, UCP2, DNAAF19, ISCU, SNORD59A, RPL12P8, ULK3, TMEM9B-AS1, DHX40, FABP3,
CYP2U1, WWC2-AS2, OGFRL1, SLC25A4, MINDY3, AOX1, UBXN6, CD55, CCDC85B, ULBP3, GXYLT2, RPL4P3, LPXN, SIGLEC15, CFAP68, NFKBIA, RMND5A, TXLNB, DNAH11, ACOX2, PNMA8A, PTGES3L, NOP56, TSPYL5, CRYL1,
NT5E, LYL1, OSBPL7, LINC00189, FAM187A, SNORD32A, ULBP2, VWA5A, PNRC1, CDKN2B, BHLHE40, ACAD8, CALCRL, IMPACT, TSPAN10, FAM171B, XPC, CD82, TTC12, PIK3IP1, LINC02104, PARD6G-AS1, QPRT, PCBD1, NAT14,
POLB, GTF3C3, GDAP1, HCLS1, HEBP1, LRRC61, CITED4, SRD5A3, ICAM1, KRT19, CREBRF, RAB33A, TP53INP1, ODC1, CASP4, IL6, RPS27, LRATD1, IL21R, SLC29A3, ARHGDIB, FN3K, ADGRL4, SPR, DYNC2LI1,
HSPA4L, FABP5, SNX27, NFKBIE, PTGER4, CHPF, WDR75

Down-regulated or lower (347):
BCKDHB, SCN8A, SP2, SLCO4A1, TYRO3, GRIA1, PIR, MAMLD1, AOPEP, BCL2L13, SLC6A9, CASTOR3P, CPAP, ANKS1A, BMPR1A, PPP6R3, ADD1, INPP4A, MCCC1, MAP3K4, TRAPPC8, NUBP1, ELN, CLPTM1L, RAD51D,
VDR, AGFG2, DTNBP1, MLLT3, AFG2A, OPHN1, TRIM16L, BTBD9, SCFD2, SMAD6, ARHGAP26, MEMO1, LOC730101, TRAIP, CHRM3, XAF1, DPYD, KALRN, CFAP44, FBXO44, TBX5, SMC1A, EYA1, LRRC32, FARP1,
SLC37A3, FBXL7, SNPH, CCDC92, DPT, KIAA1328, CLTCL1, ZBED8, PTPRK, PEAK1, FAN1, ANGPT1, ABHD2, VAMP1, SLIT2, SLC38A11, MAD1L1, MMS22L, RALGAPA2, JMJD7-PLA2G4B, TMBIM1, HILPDA, PLA2G4B, GRK5, NUBPL,
HMCN1, CCDC57, CHSY3, MAN1A1, IKBKB, EPB41, LINC02491, REV3L, PER3, CEP126, TTC27, ACE, SPATA33, PRRT2, WDFY3, CDC42BPA, ERICH1, CMTR1, SGTA, MED13L, MMUT, NCAM2, ZNF548, TNRC6A, CROCC,
ANKRD26, CCDC91, FAM20A, COL4A5, FTO, ZSCAN26, TRERF1, SGCD, JMJD7, HCFC2, LAPTM4A, CAP2, SNX24, CUTC, IQSEC1, CHD6, SEC23B, SLC7A11, TTLL11, BLTP1, ST7-OT4, ACTB, NEGR1, PDGFD, USP34,
PODN, TSHZ2, SPRY4-AS1, PDS5A, ALPK2, TPD52, RAB4B, AAMDC, TENT5C, CYP26B1, IMMP2L, COL27A1, CEMIP, KCNE4, SLC26A11, SNCAIP, SDHAP2, TBC1D8B, SDHAP1, KCNAB2, SECTM1, KNTC1, SCMH1, SCARNA7, RPTOR,
WNT2, NINL, ARHGAP6, ADCY6, MACROD2, SLC66A3, KIAA0586, ANKRD13A, ACP6, ACTL6A, CARMIL1, FRMD5, UBL7-DT, MPC1, ZCCHC9, SON, SLIT3, SUPT3H, LINC01775, ABLIM1, SLC37A4, ZNF184, SPICE1, ATP6V0A1, COA1,
ANKRD36, ARFGEF1, HSPD1, CEP152, TENM4, PRKAA2, RAMP1, SFT2D1, HERC3, GLIS1, UBXN11, VPS35L, RHBDD1, CTIF, FBXO11, THOC2, CSMD2, RPRD1A, RBL2, ACYP2, PCED1B, HERC4, KIAA0232, CCDC183-AS1, FRAS1,
SIPA1L2, SLC25A13, NOTCH3, SLCO3A1, GABRE, LUC7L2, GLYCTK, VSTM4, FEZ2, FRY, ZNF850, EEA1, MTX2, SIL1, AKAP10, STK24, ARHGAP28, TSPAN9, CSDC2, KIAA1549L, PPFIA4, SAMD5, LINC00840, MGMT, LRRC51,
IQGAP3, TTTY14, SEMA6A, SMAP1, CAB39L, GAS7, ATP8B1-AS1, UPF2, DRAM2, PITPNM3, WDR27, CRADD, CEP170B, INTS3, DOCK11, ZNF678, ANKRD36C, ADAM33, HIVEP3, ADAM23, SFSWAP, IRAK3, CKMT2-AS1, RBM6, MASP1,
DNM1, CRBN, MBD5, ALDH1A2, MAST2, TMEM147-AS1, C1orf159, HPSE2, IL7, THRB, SPATA6, RARRES2, STXBP6, TCFL5, GLTP, JAM3, SAMD11, RNF216P1, NOS1AP, ELFN2, D2HGDH, ARMC9, RAD51B, SCN9A, KIRREL1,
HPF1, TRIB2, RNF103, SLC35A1, IGF2BP2, TRIM41, ELMOD3, ST20-MTHFS, KLHL27, MOV10L1, ARID5A, TAF4, CHRM2, STAU2, DAPK2, RNF150, TMEM168, MAP2, RUBCN, UBE3D, PRC1-AS1, PRKN, WDR7, RSRC1, PEMT,
POGZ, NSUN6, FER, SIM1, KCTD3, LOC101927055, ANKRD36B, WWOX, MTM1, CCDC18, TBC1D9B, C1orf21, MYLK, MRPS9, PXMP4, CDC25C, CAMK4, DANT2, BICC1, CBX2, ASTN2, ESPL1, MEIS2, FYN, TNFAIP8,
FTX, PCM1, SMC5, CEP83, PLEKHA6, VPS13B, KIF26B, PTPRG, IGF1R, SATB2, MAN2A1, RC3H2, PDZRN3, PHF20L1, DST, ST20, PGLS-DT, STX8, DPY19L3, MIPOL1, ZCCHC7, ELK4

Gene set: AC005592.2-ASO_G0231185_02-DEGs
